Set: LJP007 A549 24H-vorinostat-10
Species: Homo sapiens
Database: Enrichr library LINCS L1000 Chem Pert
Set type: genes differentially expressed after treatment with a drug or compound
Resource: https://clue.io/

Up-regulated or higher (51):
AMDHD2, ANPEP, ASS1, ATP6V1D, CCNG2, CDKN1C, CFB, CHGB, CITED2, DHCR24, ENPP2, ENPP4, FAM107A, FAM117A, FOLR1, GM2A, GPNMB, GSTA1, H1-2, H3C10, HECA, HLA-B, HLA-E, IDI1, ISG15,
LGMN, LSR, MAF, MAN1A1, MSMO1, NDNF, NDRG1, NEU1, NFIL3, NHERF1, NPC1, NPR3, PCK1, PDPK1, PLA2G15, PLEKHB1, POSTN, SDC4, SERPINI1, SLC24A3, SLC46A3, SPINT2, TIMP3, TOX, TSPYL2,
ZNF331

Down-regulated or lower (65):
- SMAD3 (SMAD family member 3)
- PDLIM1 (PDZ and LIM domain 1)
- IGFBP3 (insulin like growth factor binding protein 3)
- S100P (S100 calcium binding protein P)
- MYOF (myoferlin)
- ADGRE5 (adhesion G protein-coupled receptor E5)
- GPX2 (glutathione peroxidase 2)
- ALDH3A1 (aldehyde dehydrogenase 3 family member A1)
- AKR1C2 (aldo-keto reductase family 1 member C2)
- MLPH (melanophilin)
- TP53 (tumor protein p53)
- NME4 (NME/NM23 nucleoside diphosphate kinase 4)
- DKK1 (dickkopf Wnt signaling pathway inhibitor 1)
- KYNU (kynureninase)
- IL1R2 (interleukin 1 receptor type 2)
- ITGB5 (integrin subunit beta 5)
- SORD (sorbitol dehydrogenase)
- SENP6 (SUMO specific peptidase 6)
- ANXA1 (annexin A1)
- CXCL8 (C-X-C motif chemokine ligand 8)
- STEAP1 (STEAP family member 1)
- MUC5B (mucin 5B, oligomeric mucus/gel-forming)
- IGFBP1 (insulin like growth factor binding protein 1)
- CXCL5 (C-X-C motif chemokine ligand 5)
- TSPAN8 (tetraspanin 8)
- TNFAIP2 (TNF alpha induced protein 2)
- EMP3 (epithelial membrane protein 3 (MAM blood group))
- SLCO1B3 (solute carrier organic anion transporter family member 1B3)
- LOC100506168
- SLC7A11 (solute carrier family 7 member 11)
- EDN1 (endothelin 1)
- MTA1 (metastasis associated 1)
- HOXB7 (homeobox B7)
- ECPAS (Ecm29 proteasome adaptor and scaffold)
- DUSP4 (dual specificity phosphatase 4)
- PRSS23 (serine protease 23)
- PAICS (phosphoribosylaminoimidazole carboxylase and phosphoribosylaminoimidazolesuccinocarboxamide synthase)
- ELOVL2 (ELOVL fatty acid elongase 2)
- RCN1 (reticulocalbin 1)
- COL5A2 (collagen type V alpha 2 chain)
- AKR1B10 (aldo-keto reductase family 1 member B10)
- CRYZ (crystallin zeta)
- LAMC1 (laminin subunit gamma 1)
- COL4A1 (collagen type IV alpha 1 chain)
- ALDH1A1 (aldehyde dehydrogenase 1 family member A1)
- MYC (MYC proto-oncogene, bHLH transcription factor)
- IARS1 (isoleucyl-tRNA synthetase 1)
- TSKU (tsukushi, small leucine rich proteoglycan)
- MLLT11 (MLLT11 transcription factor 7 cofactor)
- CA12 (carbonic anhydrase 12)
- NR2F2 (nuclear receptor subfamily 2 group F member 2)
- PON2 (paraoxonase 2)
- POLE2 (DNA polymerase epsilon 2, accessory subunit)
- NAP1L1 (nucleosome assembly protein 1 like 1)
- GSTO1 (glutathione S-transferase omega 1)
- LMNB1 (lamin B1)
- AKR1C1 (aldo-keto reductase family 1 member C1)
- TGFBI (transforming growth factor beta induced)
- COL18A1 (collagen type XVIII alpha 1 chain)
- CKAP4 (cytoskeleton associated protein 4)
- SPR (sepiapterin reductase)
- NRP1 (neuropilin 1)
- RPIA (ribose 5-phosphate isomerase A)
- HNRNPH1 (heterogeneous nuclear ribonucleoprotein H1)
- COL4A2 (collagen type IV alpha 2 chain)
